Organism: Homo sapiens
Source: Harmonizome dataset DeepCoverMOA Drug Mechanisms of Action
Set type: drug perturbation
Association: gene-small molecule associations by differential expression of gene following small molecule perturbation
Measurement: protein expression by mass spectrometry

High expression (100):
VPS37B MDM2 VAV1 B3GALNT2 SNAPC2 FAM234B TRPM1 ZNF280B TTLL4 GRTP1 FBXW7 FN1 DGKD CHST3 SYNE3 ZBTB44 SS18L1 ARL13B ARNT KANK1 SCRN3 B3GNT2 ZNF561 ETV3 IP6K2
POMT2 MAGEA2 CNOT8 SOCS2 LSM11 LENG9 NEK4 BHLHA15 USP6NL PIP PLD6 SLC26A2 ARHGEF26 EFCAB14 SLC2A13 ALKBH5 SIMC1 SUPT3H SMTN ZBTB7B AMD1 SLC25A29 BBS1 HLA-F GTF2IRD1
CHD6 UBXN8 HGFAC MAGI3 CIRSR C1QTNF3 TEDC2 SEPTIN7 SRD5A3 DKK1 SPATA2L RBMXL3 SIAH2 ENTPD7 PDE4DIP TGFB1 CUX1 TNXB VPS52 SLC9A7 B4GALT2 NDFIP2 ADAT2 CCNT2 UPP1
RBSN RAPGEF1 CABIN1 SNRNP35 ALDH1L2 SPATA2 STIL VEZF1 ZBTB2 RFT1 FGFR1OP2 MOSPD1 SEC11C P3H4 RAET1G BET1 USPL1 ZNF428 MFHAS1 FRMD6 ADGRL1 CLIP4 CRTC1 DEPDC1 ADPRH

Low expression (100):
ZBTB45, SPRTN, PROSER1, ZKSCAN4, POLR3K, MLXIPL, SMARCA2, PSMB9, GNPTG, GATC, DEPDC5, ALDH1A1, ALDH1A3, AGFG2, RNF149, ESCO1, TRIM14, ALDH1A2, PDP2, LAPTM4A, CLDN3, FAM120C, NENF, NCOA7, ANKRD46,
ZCRB1, PLAAT3, KLHL42, CDC42EP3, RBMS1, SLC25A36, SHB, KIAA1586, BCAM, FBXO17, TIMM8A, RCBTB1, GDF15, PALB2, SH3D19, SPRED2, ANKS6, MIF, AMDHD1, CEP128, HLA-A, EEF1A1, GALNS, NFKBIE, TPCN1,
MITD1, HSD17B8, FBF1, DHRS3, SCAND1, MAFF, RASAL1, CPOX, APOL2, PPP1R15B, RABEP2, ERICH5, MACIR, SLC9A6, PRR5, CDK6, ENDOV, MNX1, MYO9A, XPA, MSMO1, ATP5PF, ZNF451, FOSL1, FAH,
BCAS2, PTGES, SLC67A1, CDK2AP1, PTPRK, ACP6, TTYH3, DYNLT3, TSPAN15, NLGN2, CCDC90B, KIF1B, COQ10B, APOB, ZNF777, ACY1, ADIRF, PPP1R2B, SMOX, LRRC45, LAMTOR2, ALG3, WDR91, PPHLN1, TRAK2

Set: ML365
Link: https://pubchem.ncbi.nlm.nih.gov/compound/46785920
